Set: antimycin A-5472
Species: Homo sapiens
Database: Enrichr library Old CMAP
Set type: genes differentially expressed after treatment with a drug or compound
Resource: http://www.broadinstitute.org/cmap/

Up-regulated or higher (100):
- ANK1 (ankyrin 1)
- ARHGAP44 (Rho GTPase activating protein 44)
- BAIAP2 (BAR/IMD domain containing adaptor protein 2)
- BIN1 (bridging integrator 1)
- BTD (biotinidase)
- C3 (complement C3)
- C5AR1 (complement C5a receptor 1)
- CCNO (cyclin O)
- CD82 (CD82 molecule)
- CDK10 (cyclin dependent kinase 10)
- CEMIP (cell migration inducing hyaluronidase 1)
- CFLAR (CASP8 and FADD like apoptosis regulator)
- CLEC11A (C-type lectin domain containing 11A)
- CNGB3 (cyclic nucleotide gated channel subunit beta 3)
- CNOT4 (CCR4-NOT transcription complex subunit 4)
- COMP (cartilage oligomeric matrix protein)
- CRTC1 (CREB regulated transcription coactivator 1)
- CRYBB1 (crystallin beta B1)
- CRYGC (crystallin gamma C)
- CTSE (cathepsin E)
- CYP17A1 (cytochrome P450 family 17 subfamily A member 1)
- DDIT4 (DNA damage inducible transcript 4)
- DHRS12 (dehydrogenase/reductase 12)
- EDRF1 (erythroid differentiation regulatory factor 1)
- EHD1 (EH domain containing 1)
- EVPL (envoplakin)
- FGF1 (fibroblast growth factor 1)
- FH (fumarate hydratase)
- FKBP1B (FKBP prolyl isomerase 1B)
- GAD2 (glutamate decarboxylase 2)
- GALNT12 (polypeptide N-acetylgalactosaminyltransferase 12)
- GIMAP5 (GTPase, IMAP family member 5)
- GLS (glutaminase)
- GNAQ (G protein subunit alpha q)
- GRPR (gastrin releasing peptide receptor)
- HNMT (histamine N-methyltransferase)
- ICOSLG (inducible T cell costimulator ligand)
- IGFBP6 (insulin like growth factor binding protein 6)
- INHBE (inhibin subunit beta E)
- INSIG1 (insulin induced gene 1)
- JAKMIP2 (janus kinase and microtubule interacting protein 2)
- KANSL1L (KAT8 regulatory NSL complex subunit 1 like)
- KCNJ14 (potassium inwardly rectifying channel subfamily J member 14)
- KCNJ5 (potassium inwardly rectifying channel subfamily J member 5)
- KLF2 (KLF transcription factor 2)
- KRT17 (keratin 17)
- LDB3 (LIM domain binding 3)
- LOC100287008
- LOC257152
- LPIN1 (lipin 1)
- LPIN2 (lipin 2)
- LTBP4 (latent transforming growth factor beta binding protein 4)
- MACF1 (microtubule actin crosslinking factor 1)
- MAN2A2 (mannosidase alpha class 2A member 2)
- MCF2L (MCF.2 cell line derived transforming sequence like)
- MIER2 (MIER family member 2)
- MPPE1 (metallophosphoesterase 1)
- MZF1 (myeloid zinc finger 1)
- N4BP3 (NEDD4 binding protein 3)
- NPHP1 (nephrocystin 1)
- OSMR (oncostatin M receptor)
- PLXDC1 (plexin domain containing 1)
- PMS2P11 (PMS1 homolog 2, mismatch repair system component pseudogene 11)
- POU4F2 (POU class 4 homeobox 2)
- PPP1R14D (protein phosphatase 1 regulatory inhibitor subunit 14D)
- PRAMEF12 (PRAME family member 12)
- PRKAR2A (protein kinase cAMP-dependent type II regulatory subunit alpha)
- PRLH (prolactin releasing hormone)
- PRLR (prolactin receptor)
- RCBTB2 (RCC1 and BTB domain containing protein 2)
- RNF6 (ring finger protein 6)
- RORC (RAR related orphan receptor C)
- SBNO2 (strawberry notch homolog 2)
- SEMA4G (semaphorin 4G)
- SIX1 (SIX homeobox 1)
- SMG7-AS1 (SMG7 antisense RNA 1)
- SMIM14 (small integral membrane protein 14)
- SMPD2 (sphingomyelin phosphodiesterase 2)
- SP100 (SP100 nuclear body protein)
- SPATA6 (spermatogenesis associated 6)
- SREBF2 (sterol regulatory element binding transcription factor 2)
- SRGAP3 (SLIT-ROBO Rho GTPase activating protein 3)
- SULT4A1 (sulfotransferase family 4A member 1)
- TBL1Y (transducin beta like 1 Y-linked)
- TDRKH (tudor and KH domain containing)
- TECPR2 (tectonin beta-propeller repeat containing 2)
- TREX1 (three prime repair exonuclease 1)
- TRIM2 (tripartite motif containing 2)
- TRMT44 (tRNA methyltransferase 44 homolog)
- TSPAN1 (tetraspanin 1)
- TTLL1 (TTL family tubulin polyglutamylase complex subunit L1)
- WDR76 (WD repeat domain 76)
- WNT1 (Wnt family member 1)
- ZBTB22 (zinc finger and BTB domain containing 22)
- ZMYND8 (zinc finger MYND-type containing 8)
- ZNF204P (zinc finger protein 204, pseudogene)
- ZNF219 (zinc finger protein 219)
- ZNF532 (zinc finger protein 532)
- ZNF710 (zinc finger protein 710)
- ZNF821 (zinc finger protein 821)

Down-regulated or lower (100):
- AAAS (aladin WD repeat nucleoporin)
- ACTR8 (actin related protein 8)
- APBB3 (amyloid beta precursor protein binding family B member 3)
- ARHGEF16 (Rho guanine nucleotide exchange factor 16)
- ARID3B (AT-rich interaction domain 3B)
- ARL15 (ARF like GTPase 15)
- ARNT2 (aryl hydrocarbon receptor nuclear translocator 2)
- ASB9 (ankyrin repeat and SOCS box containing 9)
- ATAD2B (ATPase family AAA domain containing 2B)
- BCL11B (BCL11 transcription factor B)
- CCNL2 (cyclin L2)
- CDR2L (cerebellar degeneration related protein 2 like)
- CENPT (centromere protein T)
- CHCHD3 (coiled-coil-helix-coiled-coil-helix domain containing 3)
- CHML (CHM like Rab escort protein)
- CHST10 (carbohydrate sulfotransferase 10)
- COPS7B (COP9 signalosome subunit 7B)
- CPTP (ceramide-1-phosphate transfer protein)
- DESI1 (desumoylating isopeptidase 1)
- DFFB (DNA fragmentation factor subunit beta)
- DHDDS (dehydrodolichyl diphosphate synthase subunit)
- DHX57 (DExH-box helicase 57)
- EDC3 (enhancer of mRNA decapping 3)
- EHD3 (EH domain containing 3)
- ENO2 (enolase 2)
- ERF (ETS2 repressor factor)
- FAM86C1P (family with sequence similarity 86 member C1, pseudogene)
- FOXRED2 (FAD dependent oxidoreductase domain containing 2)
- GADD45GIP1 (GADD45G interacting protein 1)
- GID4 (GID complex subunit 4 homolog)
- H1-5 (H1.5 linker histone, cluster member)
- H2AJ (H2A.J histone)
- H3C8 (H3 clustered histone 8)
- IDI2-AS1 (IDI2 antisense RNA 1)
- IFT70A (intraflagellar transport 70A)
- IGFLR1 (IGF like family receptor 1)
- IKZF5 (IKAROS family zinc finger 5)
- INO80D (INO80 complex subunit D)
- IRF2BP1 (interferon regulatory factor 2 binding protein 1)
- ITGA3 (integrin subunit alpha 3)
- JADE1 (jade family PHD finger 1)
- JRKL (JRK like)
- LCP1 (lymphocyte cytosolic protein 1)
- LRRC20 (leucine rich repeat containing 20)
- LZTFL1 (leucine zipper transcription factor like 1)
- MACROH2A2 (macroH2A.2 histone)
- MBIP (MAP3K12 binding inhibitory protein 1)
- MC1R (melanocortin 1 receptor)
- MED24 (mediator complex subunit 24)
- MED9 (mediator complex subunit 9)
- MKLN1 (muskelin 1)
- MOSPD3 (motile sperm domain containing 3)
- NAGPA (N-acetylglucosamine-1-phosphodiester alpha-N-acetylglucosaminidase)
- NALF2 (NALCN channel auxiliary factor 2)
- NARF (nuclear prelamin A recognition factor)
- NCAPH (non-SMC condensin I complex subunit H)
- NHEJ1 (non-homologous end joining factor 1)
- NPIPB15 (nuclear pore complex interacting protein family member B15)
- NR1H2 (nuclear receptor subfamily 1 group H member 2)
- OR7E47P (olfactory receptor family 7 subfamily E member 47 pseudogene)
- PACSIN3 (protein kinase C and casein kinase substrate in neurons 3)
- PC (pyruvate carboxylase)
- PLEKHA6 (pleckstrin homology domain containing A6)
- PLEKHO1 (pleckstrin homology domain containing O1)
- POLA1 (DNA polymerase alpha 1, catalytic subunit)
- PPP1R10 (protein phosphatase 1 regulatory subunit 10)
- PRKX (protein kinase cAMP-dependent X-linked catalytic subunit)
- PSRC1 (proline and serine rich coiled-coil 1)
- PTCD2 (pentatricopeptide repeat domain 2)
- RHPN1-AS1 (RHPN1 antisense RNA 1)
- RPS6KA1 (ribosomal protein S6 kinase A1)
- SENP2 (SUMO specific peptidase 2)
- SHARPIN (SHANK associated RH domain interactor)
- SHPK (sedoheptulokinase)
- SIGIRR (single Ig and TIR domain containing)
- SIL1 (SIL1 nucleotide exchange factor)
- SLC12A9 (solute carrier family 12 member 9)
- SLC35H1 (solute carrier family 35 member H1)
- SLC37A1 (solute carrier family 37 member 1)
- SMPDL3B (sphingomyelin phosphodiesterase acid like 3B)
- SOX12 (SRY-box transcription factor 12)
- TAP1 (transporter 1, ATP binding cassette subfamily B member)
- TBX19 (T-box transcription factor 19)
- TGFB1I1 (transforming growth factor beta 1 induced transcript 1)
- THYN1 (thymocyte nuclear protein 1)
- TOE1 (target of EGR1, exonuclease)
- TPRA1 (transmembrane protein adipocyte associated 1)
- TRMT2A (tRNA methyltransferase 2A)
- TRMU (tRNA mitochondrial 2-thiouridylase)
- TSR2 (TSR2 ribosome maturation factor)
- TXLNG (taxilin gamma)
- UBE2NL (ubiquitin conjugating enzyme E2 N like (gene/pseudogene))
- UBE2S (ubiquitin conjugating enzyme E2 S)
- UGGT2 (UDP-glucose glycoprotein glucosyltransferase 2)
- USB1 (U6 snRNA biogenesis phosphodiesterase 1)
- WDR91 (WD repeat domain 91)
- XPNPEP3 (X-prolyl aminopeptidase 3)
- XYLT2 (xylosyltransferase 2)
- ZNF696 (zinc finger protein 696)
- ZNF787 (zinc finger protein 787)
